Organism: Homo sapiens
Source: Enrichr library RummaGEO DrugPerturbations 2025
Set type: genes differentially expressed after treatment with a drug or compound
Resource: https://rummageo.com/

Down-regulated or lower (37):
ABAT, ACTA2, APOBEC3H, BAIAP2L1, BBC3, CD70, CD72, CDPF1, CHI3L2, CMBL, COL1A1, CYTH4, CYTL1, DDB2, FZD8, GRAP2, ITGAM, LAPTM5, LARGE1, MAP3K8, MPZ, NPRL2, OSBPL3, PHLDA3, PIK3IP1,
PLCB2, PLD3, PLK2, PTGS1, RPS27L, SESN1, SHANK2, SORL1, TMT1A, TNFRSF10B, TNFSF4, ZMAT3

Set: GSE163227,GSE163229 1 V 0 VENETOCLAX HUMAN
Study: GSE163227, GSE163229
